Gene set: Quiescent Evade Immune Surveillance GSE109574 1
Species: Mus musculus
Database: Enrichr library RNAseq Automatic GEO Signatures Mouse
Study: GSE109574
Set type: genes differentially expressed between conditions of a GEO RNA-seq study

Up-regulated or higher (250):
Fgfr2, Acadl, Cav2, Map4k3, Nt5e, Gulo, Lcorl, Amacr, Arg1, Bbs7, Nap1l3, Golph3l, Sdr9c7, Klhl7, Rev3l, Sod1, Postn, Crim1, Ilf3, Gbe1, Ube2w, Heph, Fam174a, Avpi1, Efcab7,
Dnajb4, Scel, Samd4, Zfp830, ADSS, Drosha, Phf6, Paics, Smpdl3a, Tspan2, Tbc1d2b, Ift70b, Sdk2, Nr3c1, Nme5, Atxn10, Mipep, Pygo1, Tle4, Eps8, Pdcd5-ps, Niban1, Senp6, Kcnk2, Slain2,
Pltp, Irx5, Snx16, Ube2d3, Dkk3, Tmem165, Scrn3, Hivep2, Wdr47, Fcho2, Tom1l1, Fhl1, Slc25a23, Nrbf2, Ugdh, Ppp2r3a, Vma22, Dtd1, Polr2m, Rbbp9, Cxcl16, Fzd2, Eef1akmt2, Gid4, Lyrm7,
Mnmip1, Mtss2, Pnpla8, Fam167a, Pcmtd2, Actr10, Hnrnpll, Cd200, Gng11, Btrc, Rhod, Rpp14, Arl13b, Nxt2, Dync1i2, Hoxc8, Foxn2, Ndrg4, Fam171b, RP23-328F3.4, Caap1, Strap, Rybp, Tcf12, Smndc1,
Pja1, Il13ra1, Tdrd3, Setdb2, Tubb4b, L3hypdh, Zfp74, Extl2, Oxr1, Cog7, Snx7, Dynlt3, Nadk2, Pter, Ttll1, Lama3, Adh7, Fam151b, Nabp1, Abr, Cacybp, Dpy19l1, Slc39a8, Nol4l, Csgalnact2,
Bmal2, Fndc3b, Skint11, Dnajc21, Qtrt2, Anxa7, Krt23, Hoxb3, F2r, Ccni, Etv3, Duoxa1, Tmem50b, Pptc7, Zfp37, Bmal1, Arl4a, Glud1, Fnta, Cited2, Stag2, Pcdhga8, Csde1, Sostdc1, Anxa1,
Rab12, Pcdhb11, Ncoa4, Zfp324, Rps15a-ps6, Hoxd8, Pi4k2b, Gng10, Nsun3, Cavin2, Agfg2, Sema3e, Nsa2, Esd, Wwp2, Jcad, Camkk1, B3glct, Togaram1, Rcan1, Iars2, Dclk3, Crbn, Dars1, Ahcyl2,
Eif4e, Zfp879, Kctd4, Pdcl, Dynlrb1, Rp2, Msantd4, Mapre2, Atg4d, Rps6ka6, Npas2, Mindy3, Plxna2, Sgk3, Tmod3, Aldh2, Ptprg, Them5, N4bp2l2, Vamp7, Boc, Rnd3, Plekha7, Sinhcaf, Palld,
Setbp1, Arhgap29, Rab9, Mttp, Hscb, Creg1, Kansl3, Xpa, Stk26, Irx3, Rab3d, Pbx1, Gorab, Rnf138, Id2, Pds5b, Pmp22, Ubxn2b, Slc25a12, Cybrd1, Ift20, Cryz, Ptn, Phf1, Fcgrt,
Acadsb, Skint4, Slc6a6, Lekr1, Zfp420, Vsnl1, Crls1, Gsta2, Epb41l3, Krt10, Chchd4, Klhl9, Sh3kbp1, Sh3bgrl, Tfap2b, Epm2a, Rbm3, Epdr1, Otud6b, Twsg1, Map3k8, Synj2bp, Tiparp, Asb3, Pdss1

Down-regulated or lower (250):
Acta2 Adgrg3 Adrb3 Afap1l1 Agpat3 Ak7 Akap6 Aldh1a3 Aldoa Alg1 Anxa3 Apoe Arhgap28 Atp13a2 Atp1b1 Atp1b3 Aurka B3gat2 Barx2 Birc5 Bub1 Bzw2 Ca15 Ca6 Ca9
Casp1 Ccdc107 Ccdc169 Ccdc17 Ccdc39 Ccnl2 Cd1d1 Cd44 Cdk1 Cdk17 Cenpf Cep85 Ckap2 Cks2 Clu Cntn2 Cpm Cps1 Crabp2 Cry1 Csnk2b Cst6 Cstb Ctsb Ctse
Ctsf Ctsk Cxcr2 Cxxc4 Czib Dio3 Dlgap5 Dna2 Dnajb13 Dnmt3l Dusp7 Dynlt1a Edn1 Eef2k Ehf Epas1 Epcam Ephb6 Fabp4 Fabp5 Fam234a Fam89a Fbn1 Fbxw7 Fgf5
Fxyd4 Gabrb3 Galnt6 Gapdhrt Ggct Gid8 Gm10401 Gm12191 Gm12918 Gm14057 Gm14542 Gm17132 Gm21992 Gm44715 Gm4491 Gm5084 Gm6311 Gm7336 Gm9845 Gpc1 Gpr137c Gpx2 Gpx3 Gtf3c2 Gucy2g
H2-D1 H2-K1 H2ax Hmgcs2 Hnrnpl Insrr Irf5 Ist1 Itga7 Jmjd8 Kcnk4 Kif22 Kif2c Klk6 Krt14 Krt16 Krt17 Laptm4a Lmnb1 Lmo2 Lratd1 Lrrn2 Lurap1l Lypd3 Lzts1
MARC2 Marcksl1 Melk Miga1 Miip Mis18bp1 Mki67 Mmadhc Mroh3 Mtfp1 Mtnr1b Nanos1 Nkain2 Nlrc5 Nlrp1b Nrarp Nsmaf Ntn1 Olr1 Osbpl5 Osgin1 Padi3 Paox Patl2 Pclaf
Pcp4 Pde3b Pear1 Peds1 Ggt1 Phc2 Phlda2 Pinlyp Pitpnm3 Plk1 Pnpla1 Polb Pole Potefam1 Prdm8 Prickle1 Proser2 Prr9 Prss12 Prss22 Prss8 Psmc4 Ptgr1 Pttg1 Rab24
Rab25 Rasgrf1 Rassf5 Rbm47 Rcn1 Reep4 Repin1 Retreg3 Rnase12 Rnasek Rnf144b RP24-560O24.2 S100a14 S100b Sack1a Sash1 Sbk1 Sdc1 Sdr16c5 Sema4b Sema4d Sesn2 Slc39a6 Slc4a1 Slc4a4
Slfn8 Slpi Sltm Smarcb1 Snrnp70 Sox4 Sox9 Spaca6 Spc25 Spink12 Spint2 St6gal1 Stil Stk38 Stx18 Sun2 Syn3 Syngr2 Tagln Tap2 Tbc1d4 Tcim Tdg Tfap2c Tle1
Tmem147 Tmem198b Tmprss11g Tnfrsf12a Tnks2 Tpm2 Trim72 Trp53inp2 Trpv3 Tubb2b Ugt1a6a Ugt1a6b Ugt1a7c Ulk3 Ulk4 Upf1 Vangl2 Vcan Vgll4 Wfdc18 Wfs1 Zfp7 Zfp968 Zfta Zmynd8
